Set: E-2012
Species: Homo sapiens
Database: Enrichr library LINCS L1000 Chem Pert Consensus Sigs
Set type: genes differentially expressed after treatment with a drug or compound
Resource: https://maayanlab.cloud/sigcom-lincs/#/Download

Up-regulated or higher (247):
ACSBG1 ADD3 ADIRF ADRA2A AGT AHNAK2 ALDH1A2 ANO1 AREG ARHGAP29 ARHGEF40 ARL6IP1 ASRGL1 ASS1 ATG3 ATP1A2 BMP7 C3 CA2 CAPZA2 CCL21 CD200 CDH19 CDH2 CDKN1B
CEACAM5 CKS2 CLDND1 CNIH1 COL14A1 COX6C COX7B COX7C CPS1 CRP CRYZ CSRP3 CXCL12 CXCL14 CXCL2 CXCL5 CXCL6 CXCL8 CYP3A5 DAAM1 DHRS2 DIPK1A DLD DPY19L1 DPY19L4
DUSP11 DYNLT3 DYRK3 E2F2 EAPP EDN3 EEF1A2 EEF1D EFCAB11 EIF5A ELOVL2 ENPEP EPHB2 ESR1 F2RL1 FABP1 FBXO11 FGA FGB FKBP3 FNBP1L FOXF1 FXYD5 GAB2 GATA6
GATM GC GLIPR1 GMFB GNG11 GOLT1B GPA33 GPM6B GPX2 GREB1 GSPT2 HAL HEPH HIGD1A HILPDA HOXC6 HP HSD17B2 HTATIP2 IGF1 IL6ST ITM2C KLK10 KLK6 KLK8
KRT8 LAMB1 LAMP5 LEF1 LGALS1 LGALS4 LOXL2 LPL LSM5 LSM8 LXN LY86 MAB21L2 MAGEA1 MATN2 MCAM MCUB MDFIC MDK MMD MRPL13 MRPL15 MRPS2 MRPS31 MRPS33
MT1E MT1F MT1G MT1H MT1HL1 MT1M MT1X MTERF3 MUC2 MYBPC1 MYOZ2 NAT1 NDE1 NDUFB1 NDUFB2 NID1 NID2 NNMT NOTCH2NLA NPTX2 NRCAM NSG1 NUP85 OLFM4 PAEP
PBK PCLAF PDCD4 PDLIM5 PFDN4 PLA2G2A PLAAT3 PLAT PLCB4 PLIN2 PLK1 PNMA2 PNMA8A POLG2 PPARG PPBP PPP1R13B PRDX2 PRKAR2B PRKCQ PROCR PRRG1 PURA QKI RAB11FIP1
RAB20 RAP2A RAPGEF5 REG1A RIDA RNF128 RPS27L RWDD3 S100A10 S100P SACS SALL1 SCG5 SCGB2A2 SEC61G SEMA5A SERPINB9 SLC19A2 SLC20A1 SLC26A3 SLC2A10 SLC30A1 SLIRP SMAD3 SMC1A
SMPX SORL1 SPINK1 SPINK4 SPON2 SRGN SRPX SRPX2 STK17A SUB1 SYNM TAC1 TCN1 TDP1 TEX10 TFF1 TFF3 TFPI2 TGDS TGFBI TIMP1 TM4SF4 TMEM176A TMEM176B TMEM70
TNFRSF10B TNNI1 TNNT1 TOB1 TRAPPC3 TSC22D1 TST TTC39A UCHL3 UCP2 UGT2B15 UGT2B17 UGT2B28 UGT2B4 UPP1 VAMP1 VCAM1 VCAN WIPI1 ZBTB10 ZBTB18 ZFPM2

Down-regulated or lower (245):
ARID1A, FGFR3, CSTA, LBH, EPS8L2, SLC38A10, FOXC1, AZU1, FPR1, FPGS, TPSB2, RERE, IFI44L, ENC1, CCL13, SLC25A14, IRF5, YME1L1, NVL, CRISP3, HMGCS1, HGS, CST7, TLN1, ZSWIM8,
SEMA3C, BIN2, FDPS, CSRP1, NOTCH1, RPS4Y1, SREBF2, DSP, IL2RB, MNDA, ABHD6, CPM, FOLR1, EYA1, FGR, G6PD, KRT5, CTSG, SFN, NCF2, NFATC3, IVNS1ABP, CAV1, ELANE, SSBP2,
DHDDS, AMPD3, FCGRT, TPSAB1, KRT16, CDC42EP3, CTSZ, HPN, CCL5, SNX11, ACAP1, TLR4, FLI1, UPF1, INHBA, S100A8, PLXNB2, ESRP2, CD74, RSAD2, STIMATE, CXCL11, ELN, GATA2, COL1A2,
MSRA, DNAJA1, LIMCH1, GIMAP4, CSGALNACT1, OSBPL10, FLNA, SLA, CYP1B1, LAMP3, TNFSF10, CITED2, PON3, CKB, MAZ, PRSS8, CEACAM6, GIMAP6, VLDLR, IDO1, SLC1A1, POSTN, RGL1, CCL8, LTF,
NPY, FOXK2, APOBEC3A, SCN3A, ISG15, SLC25A1, GRK2, PPL, ARHGEF12, TENT5A, PTPN7, GZMA, WWP2, ADAMDEC1, ACTN4, IFIH1, ICAM1, HDAC9, RABGAP1, DRC9, ACACA, INA, PER3, PGAP3, GCLC,
UNC13B, CCL18, BCR, SFTPD, ENPP2, SMG7, CCN2, CLC, COG7, CLTA, HLA-DQA1, SF1, PLBD1, TNIP1, TUBB2A, PRTN3, USP18, DUSP2, EIF2AK1, S100A2, GLG1, S100A7, FPR3, CDKN2A, CKAP4,
DAPK1, ANOS1, AKR1C2, KDM5D, IFT57, DEFA4, TGFA, GASK1B, JUNB, SORBS2, CAMP, PGD, TNF, EIF1AY, GLS, AIM2, GGA1, TAGLN, TBCD, TRIB2, FCGR2C, CS, KL, AKR1C3, BPI,
PGGHG, AKR1C1, P4HA1, CLEC7A, ITGAM, TPM4, DYNC1I1, CEACAM8, TIMP3, COL9A2, KLHL21, SLC15A2, SFTPA2, SMAD7, TGFB1, FASN, RNASE3, SIGLEC1, GRB7, CXCL9, NRN1, C5AR1, STXBP2, SGMS1, TFDP2,
AQP3, CXCL10, CD14, PRKCH, KMO, MCOLN1, TNK2, GTPBP1, FGL2, C1QA, ENO2, PRG2, DMXL2, SH3BGRL, JUP, SMARCA2, PKP1, S100A9, EHBP1, CASP10, ASPSCR1, ABCF1, RXRA, CIAO3, STK26,
KRT17, CES1, NCF4, JAG1, GNAI1, NPLOC4, KYNU, ABCC1, PGAM1, DUS1L, TARBP1, ENAH, SLC1A3, RNASE1, ZNF580, TUBB4B, LSS, MSMB, DEAF1, SPINT2
